Gene set: Fostamatinib (disodium hexahydrate)_SW 900
Species: Homo sapiens
Database: Harmonizome dataset Tahoe Therapeutics Tahoe 100M Perturbation Atlas
Description: Fostamatinib (disodium hexahydrate) perturbation in SW 900 cell line (Tahoe Therapeutics)
Set type: drug perturbation
Association: gene-drug perturbation associations by differential expression of gene following drug perturbation
Measurement: gene expression by RNA-seq

Increased expression (100):
GAPDH, NAMPT, MT2A, NPM1, HIF1A, ITGA2, PTGS2, CENPF, VIM, NAP1L1, PLOD2, RPS12, B2M, PABPC1, PTMA, ARL6IP1, RNF145, RPS6, GBE1, CXCL8, UBR5, OGA, ZNF292, HSP90AB1, MKI67,
TOP2A, NEK7, EREG, ETNK1, NUCKS1, WAC, PNISR, MIS18BP1, VMP1, MAP4K4, LUC7L3, RPL26, RAD21, B4GALT5, AHR, SMYD3, ANLN, RPL12, TAF1D, TENT2, FNBP1, SMOX, TM9SF3, PRRC2C, KTN1,
TOP1, RBM39, TAX1BP1, RPL37A, CTNND1, ARID4B, UBE2K, TFPI, RNF24, RPL11, PRELID2, WDR26, CTNNB1, RPL31, MNAT1, RPS19, PELO, RO60, FBXL5, FNDC3B, RACK1, ASPM, TXNIP, CALM2, GPRC5A,
COG5, RAB1A, CANX, HNRNPA2B1, NIPBL, YWHAZ, ACSL3, SEPTIN7, RAB8B, PGK1, TFG, PLAUR, PUM2, CD44, HNRNPU, MAP3K2, RBM25, VAPA, ZFR, ELF2, SFXN1, BNIP3, MCTP2, CAB39, PSME4

Decreased expression (100):
- FN1 (fibronectin 1)
- NRG1 (neuregulin 1)
- MRPS6 (mitochondrial ribosomal protein S6)
- STC2 (stanniocalcin 2)
- GRB10 (growth factor receptor bound protein 10)
- HMGA2 (high mobility group AT-hook 2)
- TRIO (trio Rho guanine nucleotide exchange factor)
- NDRG1 (N-myc downstream regulated 1)
- RAI14 (retinoic acid induced 14)
- LIMCH1 (LIM and calponin homology domains 1)
- SLC5A3 (solute carrier family 5 member 3)
- KCNMA1 (potassium calcium-activated channel subfamily M alpha 1)
- HSP90B1 (heat shock protein 90 beta family member 1)
- PHLDA1 (pleckstrin homology like domain family A member 1)
- RABGEF1 (RAB guanine nucleotide exchange factor 1)
- ZSWIM6 (zinc finger SWIM-type containing 6)
- FOSB (FosB proto-oncogene, AP-1 transcription factor subunit)
- ABL2 (ABL proto-oncogene 2, non-receptor tyrosine kinase)
- LMNA (lamin A/C)
- LOC102724023 (glutamine amidotransferase class 1 domain containing 3B)
- EFNA5 (ephrin A5)
- ZFP36L1 (ZFP36 like 1 zinc finger CCCH-type)
- ATP2B1 (ATPase plasma membrane Ca2+ transporting 1)
- IGFBP3 (insulin like growth factor binding protein 3)
- HSPA5 (heat shock protein family A (Hsp70) member 5)
- NFATC2 (nuclear factor of activated T cells 2)
- P4HB (prolyl 4-hydroxylase subunit beta)
- VEGFA (vascular endothelial growth factor A)
- PLIN2 (perilipin 2)
- FOS (Fos proto-oncogene, AP-1 transcription factor subunit)
- CADM1 (cell adhesion molecule 1)
- ARIH1 (ariadne RBR E3 ubiquitin protein ligase 1)
- SYT1 (synaptotagmin 1)
- CD55 (CD55 molecule (Cromer blood group))
- GFPT1 (glutamine--fructose-6-phosphate transaminase 1)
- ACTG1 (actin gamma 1)
- SOX4 (SRY-box transcription factor 4)
- EGR1 (early growth response 1)
- SCD (stearoyl-CoA desaturase)
- EZR (ezrin)
- CAMK1D (calcium/calmodulin dependent protein kinase ID)
- ENO2 (enolase 2)
- TMSB4X (thymosin beta 4 X-linked)
- APBB2 (amyloid beta precursor protein binding family B member 2)
- JUN (Jun proto-oncogene, AP-1 transcription factor subunit)
- AGPAT4 (1-acylglycerol-3-phosphate O-acyltransferase 4)
- SERPINE2 (serpin family E member 2)
- RFX2 (regulatory factor X2)
- POLR2A (RNA polymerase II subunit A)
- HLA-B (major histocompatibility complex, class I, B)
- DNAH5 (dynein axonemal heavy chain 5)
- SLC35F3 (solute carrier family 35 member F3)
- MAP1B (microtubule associated protein 1B)
- FBN1 (fibrillin 1)
- TGFA (transforming growth factor alpha)
- HILPDA (hypoxia inducible lipid droplet associated)
- TENM4 (teneurin transmembrane protein 4)
- CTSD (cathepsin D)
- TNS3 (tensin 3)
- MYO1E (myosin IE)
- MCL1 (MCL1 apoptosis regulator, BCL2 family member)
- SIRT1 (sirtuin 1)
- SQSTM1 (sequestosome 1)
- SFRP1 (secreted frizzled related protein 1)
- VAC14 (VAC14 component of PIKFYVE complex)
- LOC112694756 (uncharaterized LOC112694756)
- GLUL (glutamate-ammonia ligase)
- DDX60 (DExD/H-box helicase 60)
- CTBP2 (C-terminal binding protein 2)
- AHRR (aryl hydrocarbon receptor repressor)
- CNIH3 (cornichon family AMPA receptor auxiliary protein 3)
- MMP13 (matrix metallopeptidase 13)
- SOX5 (SRY-box transcription factor 5)
- ARHGAP35 (Rho GTPase activating protein 35)
- TNRC6C (trinucleotide repeat containing adaptor 6C)
- SEMA4A (semaphorin 4A)
- PALLD (palladin, cytoskeletal associated protein)
- EMP1 (epithelial membrane protein 1)
- MAML2 (mastermind like transcriptional coactivator 2)
- ABR (ABR activator of RhoGEF and GTPase)
- MTSS1 (MTSS I-BAR domain containing 1)
- RASAL2 (RAS protein activator like 2)
- IL6 (interleukin 6)
- AOPEP (aminopeptidase O (putative))
- DYRK3 (dual specificity tyrosine phosphorylation regulated kinase 3)
- MYOF (myoferlin)
- PLEC (plectin)
- TCIM (transcriptional and immune response regulator)
- ATN1 (atrophin 1)
- GNPDA1 (glucosamine-6-phosphate deaminase 1)
- MYADM (myeloid associated differentiation marker)
- IGFBP5 (insulin like growth factor binding protein 5)
- CUX1 (cut like homeobox 1)
- SPTAN1 (spectrin alpha, non-erythrocytic 1)
- SHC3 (SHC adaptor protein 3)
- MAP1LC3B (microtubule associated protein 1 light chain 3 beta)
- IGF2 (insulin like growth factor 2)
- CDH11 (cadherin 11)
- POTEF (POTE ankyrin domain family member F)
- CALR (calreticulin)
